Gene set: CPC006 HEPG2 6H-cay10618-10.0
Species: Homo sapiens
Database: Enrichr library LINCS L1000 Chem Pert
Set type: genes differentially expressed after treatment with a drug or compound
Resource: https://clue.io/

Up-regulated or higher (70):
SLC5A6 CREB1 ADH5 ACSBG1 DKK3 APOE CAPN10 FGF5 AKR1B1 APMAP CA4 ARHGAP22 ARHGAP19 CA14 EFCAB11 RAC2 FAIM CTBS LAP3 MPP3 CCR9 MFSD1 MARS1 REEP5 ANGEL2
KIF5C ATP2C1 ENDOU UTP14A HDAC6 C1orf35 CHD8 KIF20A CEP72 DNAH6 ALPL DPYSL3 DHRS12 TMEM230 BID SMNDC1 RITA1 ATP2B3 DCAF11 CACNG5 MTCL1 JPT2 CDC40 AQP1 CDH3
ATP2B1 FAM149B1 APOC1 STX1A DLEC1 KCND3 HNRNPAB IKBKE NPHP4 CORO1A CARMIL1 FDFT1 CD7 APBA1 TANC2 HLA-DRA ADRA1A BCLAF1 H4C4 CAV1

Down-regulated or lower (20):
- ABHD2 (abhydrolase domain containing 2, acylglycerol lipase)
- ADGRE5 (adhesion G protein-coupled receptor E5)
- ALDH3B1 (aldehyde dehydrogenase 3 family member B1)
- BRAP (BRCA1 associated protein)
- C3 (complement C3)
- CEP164 (centrosomal protein 164)
- DCTN5 (dynactin subunit 5)
- DDX27 (DEAD-box helicase 27)
- DNPH1 (2'-deoxynucleoside 5'-phosphate N-hydrolase 1)
- DPY19L2P2 (DPY19L2 pseudogene 2)
- EGFR (epidermal growth factor receptor)
- HADHB (hydroxyacyl-CoA dehydrogenase trifunctional multienzyme complex subunit beta)
- HNF4A (hepatocyte nuclear factor 4 alpha)
- IFNA2 (interferon alpha 2)
- ISL1 (ISL LIM homeobox 1)
- KNOP1 (lysine rich nucleolar protein 1)
- NFX1 (nuclear transcription factor, X-box binding 1)
- STAT3 (signal transducer and activator of transcription 3)
- TRAPPC13 (trafficking protein particle complex subunit 13)
- WDTC1 (WD and tetratricopeptide repeats 1)
